Organism: Homo sapiens
Source: Enrichr library LINCS L1000 Chem Pert
Set type: genes differentially expressed after treatment with a drug or compound
Resource: https://clue.io/

Up-regulated or higher (36):
ZNF821 CACYBP NAXD ANAPC5 DSG2 ZNF83 NOTCH1 TM4SF1 KRT31 KHDRBS3 HNRNPH2 GRK6 CCHCR1 PTPN12 HTR5A IGHM DECR2 CXCL11 P2RY13 EXT1 AASS IL16 AP1M2 L1CAM APOE
TCF20 ABL1 CFAP68 MOG MSX1 KCNK5 IPO9 SPDL1 ZNF839 ITSN2 CAPZA2

Down-regulated or lower (26):
ATXN7L1 GOLPH3L ATP6V1D ADM ANK1 CASP10 RETREG2 GDI2 ATG3 CCNC NALF2 XBP1 ADRB2 PRDM16 FBXW10B CRHR2 CHML ERBB3 CDC42BPA DPY19L4 CIB2 TNIP1 AQP1 PHKB ADAMTS12
COBLL1

Gene list: CPC006 SW948 6H-np-001236-40.0
